# Pimozide_A-172

Organism: Homo sapiens
Source: Harmonizome dataset Tahoe Therapeutics Tahoe 100M Perturbation Atlas
Set type: drug perturbation
Association: gene-drug perturbation associations by differential expression of gene following drug perturbation
Measurement: gene expression by RNA-seq

Pimozide perturbation in A-172 cell line (Tahoe Therapeutics)

Increased expression (100):
- GAPDH (glyceraldehyde-3-phosphate dehydrogenase)
- DCBLD2 (discoidin, CUB and LCCL domain containing 2)
- LOX (lysyl oxidase)
- SPARC (secreted protein acidic and cysteine rich)
- KCNMA1 (potassium calcium-activated channel subfamily M alpha 1)
- FNDC3B (fibronectin type III domain containing 3B)
- FBN1 (fibrillin 1)
- SERPINE1 (serpin family E member 1)
- FTH1 (ferritin heavy chain 1)
- SOD2 (superoxide dismutase 2)
- UBC (ubiquitin C)
- C1D (C1D nuclear receptor corepressor)
- CD44 (CD44 molecule (IN blood group))
- GPC6 (glypican 6)
- LOXL2 (lysyl oxidase like 2)
- PHLDA1 (pleckstrin homology like domain family A member 1)
- MT2A (metallothionein 2A)
- COL1A2 (collagen type I alpha 2 chain)
- AUTS2 (activator of transcription and developmental regulator AUTS2)
- STC1 (stanniocalcin 1)
- FLNA (filamin A)
- ATP13A3 (ATPase 13A3)
- ABCA1 (ATP binding cassette subfamily A member 1)
- LDHA (lactate dehydrogenase A)
- PKM (pyruvate kinase M1/2)
- DPYSL3 (dihydropyrimidinase like 3)
- CYLD (CYLD lysine 63 deubiquitinase)
- AKT3 (AKT serine/threonine kinase 3)
- SPTBN1 (spectrin beta, non-erythrocytic 1)
- SBF2 (SET binding factor 2)
- COL8A1 (collagen type VIII alpha 1 chain)
- MYADM (myeloid associated differentiation marker)
- L1CAM (L1 cell adhesion molecule)
- DLG1 (discs large MAGUK scaffold protein 1)
- SQSTM1 (sequestosome 1)
- BNIP3L (BCL2 interacting protein 3 like)
- ADAM17 (ADAM metallopeptidase domain 17)
- MBNL2 (muscleblind like splicing regulator 2)
- ARRDC3 (arrestin domain containing 3)
- NHS (NHS actin remodeling regulator)
- NAV2 (neuron navigator 2)
- PSD3 (pleckstrin and Sec7 domain containing 3)
- GLS2 (glutaminase 2)
- BHLHE40 (basic helix-loop-helix family member e40)
- RHOBTB3 (Rho related BTB domain containing 3)
- RICTOR (RPTOR independent companion of MTOR complex 2)
- SSBP2 (single stranded DNA binding protein 2)
- WDFY1 (WD repeat and FYVE domain containing 1)
- ZBTB20 (zinc finger and BTB domain containing 20)
- FNIP1 (folliculin interacting protein 1)
- SOX9 (SRY-box transcription factor 9)
- RNF19A (ring finger protein 19A, RBR E3 ubiquitin protein ligase)
- YWHAQ (tyrosine 3-monooxygenase/tryptophan 5-monooxygenase activation protein theta)
- CTSB (cathepsin B)
- SLC22A23 (solute carrier family 22 member 23)
- DENND5A (DENN domain containing 5A)
- HUWE1 (HECT, UBA and WWE domain containing E3 ubiquitin protein ligase 1)
- SLC6A6 (solute carrier family 6 member 6)
- KIFAP3 (kinesin associated protein 3)
- EEF1G (eukaryotic translation elongation factor 1 gamma)
- HIVEP2 (HIVEP zinc finger 2)
- ARL15 (ARF like GTPase 15)
- PICALM (phosphatidylinositol binding clathrin assembly protein)
- TNFRSF10B (TNF receptor superfamily member 10b)
- PALM2AKAP2 (PALM2 and AKAP2 fusion)
- IQGAP1 (IQ motif containing GTPase activating protein 1)
- ZNF207 (zinc finger protein 207)
- ERO1A (endoplasmic reticulum oxidoreductase 1 alpha)
- WTAP (WT1 associated protein)
- HIP1 (huntingtin interacting protein 1)
- ESYT2 (extended synaptotagmin 2)
- CD109 (CD109 molecule)
- SFTPA2 (surfactant protein A2)
- DCAF6 (DDB1 and CUL4 associated factor 6)
- SMG1 (SMG1 nonsense mediated mRNA decay associated PI3K related kinase)
- TNIP1 (TNFAIP3 interacting protein 1)
- LRRC49 (leucine rich repeat containing 49)
- SETD5 (SET domain containing 5)
- SCD (stearoyl-CoA desaturase)
- PCGF5 (polycomb group ring finger 5)
- TSC22D2 (TSC22 domain family member 2)
- C1GALT1 (core 1 synthase, glycoprotein-N-acetylgalactosamine 3-beta-galactosyltransferase 1)
- TENT4A (terminal nucleotidyltransferase 4A)
- EEF2 (eukaryotic translation elongation factor 2)
- NFE2L1 (NFE2 like bZIP transcription factor 1)
- HELZ (helicase with zinc finger)
- ZEB2 (zinc finger E-box binding homeobox 2)
- NT5C2 (5'-nucleotidase, cytosolic II)
- NOTCH2 (notch receptor 2)
- COG5 (component of oligomeric golgi complex 5)
- UAP1 (UDP-N-acetylglucosamine pyrophosphorylase 1)
- OPTN (optineurin)
- AVL9 (AVL9 cell migration associated)
- PHC3 (polyhomeotic homolog 3)
- PML (PML nuclear body scaffold)
- VPS13C (vacuolar protein sorting 13 homolog C)
- NFKBIZ (NFKB inhibitor zeta)
- TMOD1 (tropomodulin 1)
- DENND4C (DENN domain containing 4C)
- MNT (MAX network transcriptional repressor)

Decreased expression (100):
- VIM (vimentin)
- IGFBP3 (insulin like growth factor binding protein 3)
- ADAMTS6 (ADAM metallopeptidase with thrombospondin type 1 motif 6)
- AKAP12 (A-kinase anchoring protein 12)
- TMSB10 (thymosin beta 10)
- CDH13 (cadherin 13)
- COL5A1 (collagen type V alpha 1 chain)
- KCNQ5 (potassium voltage-gated channel subfamily Q member 5)
- AHNAK (AHNAK nucleoprotein)
- FN1 (fibronectin 1)
- ABI3BP (ABI family member 3 binding protein)
- LMNA (lamin A/C)
- S100A10 (S100 calcium binding protein A10)
- TPM4 (tropomyosin 4)
- HSPA5 (heat shock protein family A (Hsp70) member 5)
- CACNA2D3 (calcium voltage-gated channel auxiliary subunit alpha2delta 3)
- ASPH (aspartate beta-hydroxylase)
- SLC39A11 (solute carrier family 39 member 11)
- SLC38A1 (solute carrier family 38 member 1)
- PLAT (plasminogen activator, tissue type)
- HSP90B1 (heat shock protein 90 beta family member 1)
- PTMA (prothymosin alpha)
- CALM2 (calmodulin 2)
- EFNA5 (ephrin A5)
- CANX (calnexin)
- MACF1 (microtubule actin crosslinking factor 1)
- CAVIN1 (caveolae associated protein 1)
- PRSS23 (serine protease 23)
- FLT1 (fms related receptor tyrosine kinase 1)
- SAMD9 (sterile alpha motif domain containing 9)
- IFIT2 (interferon induced protein with tetratricopeptide repeats 2)
- TMSB4X (thymosin beta 4 X-linked)
- RRBP1 (ribosome binding protein 1)
- DIRAS3 (DIRAS family GTPase 3)
- MAP1B (microtubule associated protein 1B)
- CENPF (centromere protein F)
- DGKG (diacylglycerol kinase gamma)
- RPS6KA2 (ribosomal protein S6 kinase A2)
- IFIT3 (interferon induced protein with tetratricopeptide repeats 3)
- SORBS2 (sorbin and SH3 domain containing 2)
- ZC3HAV1 (zinc finger CCCH-type containing, antiviral 1)
- CSTB (cystatin B)
- HSP90AB1 (heat shock protein 90 alpha family class B member 1)
- EGFR (epidermal growth factor receptor)
- PLXNA2 (plexin A2)
- RIGI (RNA sensor RIG-I)
- SH3KBP1 (SH3 domain containing kinase binding protein 1)
- DCLK2 (doublecortin like kinase 2)
- SPDL1 (spindle apparatus coiled-coil protein 1)
- LRRFIP1 (LRR binding FLII interacting protein 1)
- LRRC17 (leucine rich repeat containing 17)
- NUCKS1 (nuclear casein kinase and cyclin dependent kinase substrate 1)
- S100A6 (S100 calcium binding protein A6)
- ARL6IP1 (ARL6 interacting reticulophagy regulator 1)
- CALM1 (calmodulin 1)
- AHNAK2 (AHNAK nucleoprotein 2)
- TPT1 (tumor protein, translationally-controlled 1)
- SUCNR1 (succinate receptor 1)
- CCND1 (cyclin D1)
- HS3ST3A1 (heparan sulfate-glucosamine 3-sulfotransferase 3A1)
- MX2 (MX dynamin like GTPase 2)
- RABGEF1 (RAB guanine nucleotide exchange factor 1)
- SIPA1L3 (signal induced proliferation associated 1 like 3)
- ZMYND8 (zinc finger MYND-type containing 8)
- HLA-B (major histocompatibility complex, class I, B)
- ANKRD11 (ankyrin repeat domain 11)
- IL7R (interleukin 7 receptor)
- FSTL1 (follistatin like 1)
- CUX1 (cut like homeobox 1)
- PBX3 (PBX homeobox 3)
- FRMD4A (FERM domain containing 4A)
- ABL2 (ABL proto-oncogene 2, non-receptor tyrosine kinase)
- ENO1 (enolase 1)
- GADD45A (growth arrest and DNA damage inducible alpha)
- SMC4 (structural maintenance of chromosomes 4)
- MAP4K4 (mitogen-activated protein kinase kinase kinase kinase 4)
- YWHAB (tyrosine 3-monooxygenase/tryptophan 5-monooxygenase activation protein beta)
- KPNB1 (karyopherin subunit beta 1)
- TPM1 (tropomyosin 1)
- FMN2 (formin 2)
- SEPTIN7 (septin 7)
- PITPNC1 (phosphatidylinositol transfer protein cytoplasmic 1)
- SDCCAG8 (SHH signaling and ciliogenesis regulator SDCCAG8)
- PTPN14 (protein tyrosine phosphatase non-receptor type 14)
- CALR (calreticulin)
- NAV1 (neuron navigator 1)
- SEMA5A (semaphorin 5A)
- KIAA1549L (KIAA1549 like)
- SASH1 (SAM and SH3 domain containing 1)
- LDLRAD4 (low density lipoprotein receptor class A domain containing 4)
- PCDH7 (protocadherin 7)
- RSAD2 (radical S-adenosyl methionine domain containing 2)
- CEP170 (centrosomal protein 170)
- OASL (2'-5'-oligoadenylate synthetase like)
- CDC42EP3 (CDC42 effector protein 3)
- SYTL3 (synaptotagmin like 3)
- ARPC2 (actin related protein 2/3 complex subunit 2)
- MAPKAP1 (MAPK associated protein 1)
- SLFN5 (schlafen family member 5)
- S100A11 (S100 calcium binding protein A11)
